Organism: Mus musculus
Source: Enrichr library TF Perturbations Followed by Expression
Set type: genes differentially expressed after knockdown, knockout, mutation or overexpression of the named gene
Resource: http://www.ncbi.nlm.nih.gov/geo/

Up-regulated or higher (168):
Ackr3, Actc1, Actg1, Actr3, Adcy7, Aldoa, Alkbh5, Ambp, Ampd2, Ap3s1, Aplnr, Arpc2, Asns, Atp6v0c, B2m, Basp1, Bms1, Bnip3, Cdkn1c, Cfdp1, Ciao2b, Cnih1, Cnn3, Col3a1, Col5a2,
Cox5a, Cox6a1, Cox6b2, Cth, Ddit4, Ddx1, Ddx17, Dennd5a, Eef1a1, Eef1b2, Eef2, Eid1, Eif1, Eif3c, Eif3f, Eif3g, Emilin2, Ep300, Ero1a, F2r, Fau, Fn1, Fth1, Gapdh, Gar1,
Gars1, Gdf10, Gdi2, H19, Hectd1, Hk2, Hnrnpa0, Hsp90ab1, Ifi27, Ifi35, Ifih1, Igfbp1, Il5, Isg15, Itga4, Itih3, Itm2a, Kdm3a, Ldha, Meg3, Mest, Mif, Morf4l1, Mpo, Mrpl23,
Mrpl24, MT2A, Mthfd2, Myh10, Myl12a, Myl9, Nars1, Ndufa1, Ndufa2, Ndufv3, Nr1i3, Oaz1, Pabpc1, Pacsin2, Parp9, Pebp1, Pfn1, Pgam1, Pgk1, Pigq, Pkm, Plagl1, Pnliprp2, Ppp1ca, Ppp2r1a,
Psenen, Lars1, Rbm45, Rbm7, Rfesd, Rnf141, Rnf213, Rpgrip1, Rpl10, Rpl10a, Rpl12, Rpl13, Rpl13a, Rpl14, Rpl17, Rpl23, Rpl27a, Rpl28, Rpl3, Rpl32, Rpl35a, Rpl36al, Rpl37a, Rpl38, Rpl6,
Rpl7, Rplp1, Rplp2, Rps11, Rps12, Rps13, Rps17, Rps19, Rps23, Rps24, Rps26, Rps28, Rps29, Rps8, Rps9, Rrs1, Selenow, Serpinf1, Shmt2, Slc2a3, Slc3a2, Slc7a1, Snhg6, Snhg8, Snx17,
Sulf2, Syce2, Tcfl5, Tcp1, Thbs1, Tmem131, Top1, Tpi1, Tpt1, Trmt112, Ubc, Ube2v1, Uba52, Uqcrc1, Vim, Vtn, Ybx1, Ybx3

Down-regulated or lower (350):
Aadac, Abcb10, Abracl, Acadm, Ackr1, Acp1, Acp5, Acsl5, Ahsp, Alb, Aldob, Amd1, Anapc13, Anapc5, Anp32b, Apeh, Apoa1, Apoa2, Apoc2, Apoe, Apom, Aprt, Aqp1, Arf5, Arl6ip1,
Arpc3, Asah1, Asf1b, Atic, Atp5f1c, Atp5f1e, Atp5mc1, Atp5mc3, Atp5mf, Atp5mk, Atp5pb, Atp5po, Atp6v0e, Atp6v1f, Aurkaip1, Bccip, Bex1, Bex3, Birc5, Blvrb, C1qtnf12, Cacybp, Canx, Ccna2, Ccnb1,
Ccnb2, Ccne1, Cct2, Cct5, Cct7, Cd5l, Cdc20, Cdc34, Cdk1, Cdk4, Cdr2, Cetn3, Cfl1, Chchd10, Cks2, Cox20, Cox5b, Cox6b1, Cox7a2, Coxfa4, Creg1, Crip1, Crtap, Cse1l, Cst3,
Cstb, Cstf2t, Ctsb, Ctsd, Ctsz, Cyba, Dazap2, Dctpp1, Ddx3x, Dek, Dhrs4, Dpy19l1, Dstn, Dtymk, Echs1, Eci1, Eef1d, Efhd2, Eif2b4, Eif4a1, Eif5a, Emg1, Erh, Ermap, Etfb,
Exosc7, Fam111a, Fbxo5, Fen1, Fgb, Fkbp3, Fkbp9, Flnb, Fnta, Galnt1, Gcat, Gclc, Gcsh, Gid8, Glrx, Glud1, Gmnn, Gng10, Golm1, Gps1, Gpx4, Grpel1, Gstm5, Gstp1, Gypa,
H3f3a, H4c3, Hacd1, Hadh, Haus1, Haus4, Hddc2, Hebp1, Hemgn, Hint1, Hmbs, Hmgb1, Hmgb3, Hmgn1, Hnrnpf, Hnrnpu, Hpx, Hsp90b1, Hspa8, Hspd1, Hsph1, Icam4, Ifi30, Ift140, Il2,
Ipo5, Iscu, Isyna1, Jpt1, Kcnn4, Kel, Kif22, Klf1, Krt20, Krt8, Lamp1, Lats2, Lbr, Lgals9, Lig1, Lmo2, Lpl, Lsm3, Mad2l1, Magoh, Manf, MARC2, Mcm6, Mcm7, Mdk,
Metap2, Mgst3, Mki67, Mknk2, Mns1, Mrpl12, Mrpl14, Mrpl16, Mrpl40, Mrps24, Mtm1, Ndufa12, Ndufa5, Ndufa6, Ndufb11, Ndufb3, Ndufb9, Ndufc1, Ndufs5, Ndufs8, Ndufv2, Nedd8, Nfe2, Nhp2, Nipsnap1,
Nme1, Nme2, Nme4, Nono, Nop56, NR1I4, Nsfl1c, Nsmce4a, Nt5c3, Nt5dc2, Nudt1, Nudt19, Nxpe2, Orc5, Orc6, Ost4, Pabpc4, Pah, Paip2, Pcbp2, Pcna, Pcnp, Pdcd5, Pfdn1, Phb2,
Pheta2, Picalm, Pigq, Pin1, Pnp, Pnpo, Polr2b, Rbp4, Polr2l, Pomp, Ppa1, Ppbp, Ppdpf, Ppia, Ppib, Prc1, Prdx1, Prdx2, Prpf8, Psma4, Psma7, Psmb3, Psmb7, Psmc3, Psmd2,
Psmd5, Psmd8, Psme1, Psme2, Psph, Ptgr1, Ptma, Qdpr, Qprt, Rabggtb, Ranbp1, Rangrf, Rbp1, Rgcc, Rhd, Rnaseh2b, Rnh1, Rp9, Rpa1, Rpl22, Rpl22l1, Rpl35, Rpl39, Rpl7a, Rplp0,
Rps27a, Rps27l, RPS4XP3, Rps7, Rrm1, Rrm2, S100a8, S100a9, Sar1b, Sdhb, Sdhd, Selenop, Serpina10, Serpina6, Serpind1, Serpinf2, Slc25a37, Slc25a38, Slc25a4, Slc25a5, Slc29a1, Slc35b1, Slc40a1, Slc43a3, Slc4a1,
Snrpd1, Snrpd2, Snrpe, Snu13, Acat2, Sp3, Spcs1, Spcs3, Srp9, Ssrp1, Stard10, Stt3b, Sumo2, Taldo1, Tcea1, Tceal8, Tceal9, Tecr, Tfdp1, Timm13, Timm23, Timm8b, Tipin, Tk1, Tkt,
Tmcc2, Tmem14c, Tmem256, Tmx1, Top2a, Tpm4, Trappc1, Trim10, Trim59, Tspo, Tst, Tuba4a, Tyms, Ubac1, Ube2c, Uqcc2, Uqcr11, Uqcrc2, Uqcrfs1, Urod, Vamp8, Vcp, Vdac1, Wdr82, Xist

Gene list: SP3 DEFICIENCY MOUSE GSE9124 CREEDSID GENE 637
Study: GSE9124
